Tenidap-41 uM in DMSO-Rat-Primary rat hepatocytes-1d
Rattus norvegicus, Enrichr library DrugMatrix

Set type: genes differentially expressed in rat or human cells and tissues after a compound
Resource: https://ntp.niehs.nih.gov/drugmatrix/

Up-regulated or higher (247):
Acta1, Acta2, Acy1, Adh1c, Adm, Agt, Anapc11, Anpep, Aopep, Apoe, Arl8b, Atg101, Atp6ap2, Atp6v0b, Atp6v1c1, Atp6v1f, Bag1, Banf1, Bnip3l, Bri3, Btg2, C13h1orf115, Canx, Casp7, Cav1,
Ccn2, Ccng1, Cd14, Cd63, Cdh1, Cdkn1a, Cdr2, Chchd4, Chmp5, Cipc, Cks2, Clic4, Cnih4, Cnn1, Cnn2, Cnppd1, Col4a1, Cox17, Creg1, Csde1, Cstb, Ctsf, Ctsl, Cuta, Cxxc5,
Cyp1a1, Cyp1a2, Cyp26b1, Cyp3a23-3a1, Cyp51, Dclre1a, Degs1, Depp1, Dio3, Dnajb9, Dnajc3, Dnpep, Dohh, Dot1l, Dsp, Egln3, Eif3a, Eif4ebp1, Eif5, Emc10, Emc3, Emc6, Enpep, Ero1a, Fads1,
Fads3, Fam162a, Fkbp1a, Fth1, Furin, G6pd, Gadd45a, Gars1, Gbe1, Glmp, Glod5, Gpx3, Grn, Gsta2, Gstp1, Gtpbp2, Hbp1, Hcfc1r1, Hikeshi, Hip1r, Hmga2, Hmgn1, Hmox1, Hnrnpf, Hprt1,
Hspa8, Hspb8, Ibsp, Itih4, Jtb, Junb, Kank1, Kcna2, Kmt5a, Kpna3, Lamp1, Lamtor1, Lcn2, Ldha, Lgals3, Litaf, Lmcd1, Loxl2, Maml3, Map2k1, Map2k5, Mapk6, Mat1a, Mgat4b, Mrps18b,
Mtpn, Nap1l1, Ndrg1, Nifk, Nme2, Npc2, Nploc4, Nudc, Nupr1, Odc1, Oser1, Ostf1, P2ry2, P4ha1, P4ha2, Pabir1, Paics, Papola, Pck1, Pdcd6, Pdk1, Pdlim5, Pdrg1, Pelo, Pgam1,
Pgk1, Phlda3, Pip4k2c, Plekhb2, Plin3, Plpp5, Pofut2, Pole4, Popdc2, Ppm1b, Prph, Psma2, Psmd4, Ptpn11, Rab21, Rai14, Ran, Rbis, Rbm3, RGD1565157, Rheb, Rhog, Rnf10, Rnh1, Rpl10,
Rpl23, Rpl32, Rpl6, Rps15, Rps17, Rps3a, Rps5, Rraga, Sars1, Serpina3c, Serpina3m, Sft2d1, Shmt2, Skap2, Slc16a3, Slc16a6, Slc17a5, Slc22a1, Slc2a1, Slc35f5, Slc38a2, Slc3a2, Slc48a1, Smad4, Smad5,
Smox, Sms, Sorbs1, Sox4, Spns1, Srsf5, Stat3, Stbd1, Stip1, Stx4, Tacr1, Tagln, Tecpr1, Tes, Tgm2, Timcc, Timm13, Tmbim6, Tmem256, Tmem38b, Tnfrsf12a, Tpp1, Trir, Tsc22d2, Tsku,
Tsn, Tuba1b, Tubb5, Uap1l1, Ube2j1, Ubr5, Ugdh, Ugp2, UGT1A6, Usf2, Vps29, Washc5, Wbp1l, Wbp2, Xpo1, Ybx1, Ywhag, Zfc3h1, Zfp36l1, Zfp36l2, Znrf1, Zwint

Down-regulated or lower (353):
Abcf1, Acaa1b, Acaa2, Acadl, Acadm, Acadvl, Acp2, Acsl4, Adi1, Adsl, Adss2, Adtrp, Auh, Agrn, Aifm1, Ak3, Akr1a1, Akr1c14, Akr1d1, Akr7a3, Alad, Alb, Alcam, Aldh3a2, Alg5,
Ankrd13c, Anp32a, Ap3m1, Apcs, Apoa1, Apoa5, Apoc1, Arhgap8, Arl6, Arl6ip5, Atp5f1a, Atp5f1c, Atp5f1d, Atp5mc1, Atp5mc2, Atp5mc3, Baat, Babam1, Bcap31, Bcas2, Btbd2, Btf3, Bzw1, C1qbp, C4bpa,
C4bpb, Ca3, Calm2, Calm3, Cavin3, Ccdc47, Ccl6, Cd1d1, Cd276, Cd302, Cd74, Cdc50a, Cdipt, Cdv3l1, Cfi, Cfl1, Churc1, Cib1, Cidea, Cideb, Cisd1, Clta, Cmpk1, Cmtr1, Cnp,
Coa5, Col18a1, Copb2, Copz1, Cp, Cpb2, Cpn1, Cpne3, Crb3, Creld2, Csrp1, Ctnnal1, Ctsc, Cxcl11, Cxcl16, Cxcl9, Cyb5a, Cycs, Cyp2c22, Cyp4f6, Dab2ip, Dalrd3, Dcakd, Ddx1, Ddx39a,
Ddx6, Dhrs1, Diaph1, Dlc1, Dpagt1, Dpp4, Dram2, Dus1l, Dusp3, Dync1i2, Ebpl, Echdc2, Eci3, Eef2, Ei24, Eif2s1, Enpp3, Ephx1, Esd, Etfb, F10, F5, Fahd2a, Fbxo9, Fbxw5,
Fcf1, Fetub, Gabarap, Gamt, Gc, Gclc, Glul, Glyatl2, Gpx2, Gstm1, Gsta3, Guk1, Gusb, Gypc, Hmgn3, Hnrnpa1, Hnrnpk, Hnrnpm, Hp, Hrg, Hsbp1, Hspa5, Hspe1, Iftap, Ilk, Irf1,
Irf7, Itih3, Itm2c, Klf6, Pnp, Lcat, Ldhal1, Lgals3bp, Lgals8, Lhpp, LOC100125365, LOC100910973, LOC120101643, LOC120102456, Lrpap1, Lsr, Ltap1, Mal2, Manba, Maob, Mcee, Mdh2, Mfge8, Mfn2, Mgmt,
Mgst1, Micos10, Mif, Mrfap1, Mrpl11, Mrpl17, Mrps12, Mrps24, Mrps35, Mrps7, Mtarc2, Mtch2, Mxd4, Myadm, Ndufa10l1, Ndufa5, Ndufb11, Ndufb7, Ndufb8, Nedd4, Nedd8, Net1, Nfe2l2, Nipsnap3a, Nit1,
Nlgn2, Nme1, Nme3, Nnt, Nob1, Npepl1, Npm1, Nr1h4, Nrep, Nsdhl, Nsun2, Oas1k, Orm1, Osbpl9, Osgin1, P4hb, Pacc1, Pah, Pbld1, Pcbp1, Pdia3, Pecr, Pfdn5, Pgap6, Pgrmc1,
Phb2, Pigr, Plbd2, Pon2, Ppa1, Ppp2r1b, Prdx1, Prdx2, Prelid1, Prkd3, Proc, Psma1, Psma6, Psmb10, Psmb3, Psmb9, Psmc2, Psmc4, Psme1, Psme2, Ptgr1, Ptpn21, Pttg1ip, Puf60, Pyroxd2,
Rab11a, Rab29, Rack1, Rarres2, Rbp1, Rbpms2, Resf1, Rexo2, RGD1309362, RGD1561181, RGD1564906, Rnase4, Rnf130, Rnf5, Rnls, Rpl10a, Rpl12, Rpl29, Rpl39, Rps19, Rps20, Rps6, Rps8, Rpsa, Rrp7a,
RT1-Da, Rtl8a, S100a16, Sar1b, Sdf4, Sdhb, Sdhd, Sec11a, Sec11c, Selenbp1, Selenof, Selenop, Selenow, Serpina10, Serpinb9, Sert1, Sh3bgr, Shfl, Slc22a18, Slc39a4, Slc40a1, Smim14, Snw1, Snx5, Sod1,
Spcs3, Spp2, Sptbn1, Srd5a1, Stap2, Stmn1, Suclg1, Sult1a1, Sumo3, Tagln2, Tbce, Tcea3, Tcp1, Tent2, Tfrc, Tm4sf4, Tm9sf1, Tmed7, Tmem14c, Tmem176a, Tmem205, Tmem223, Tmem50a, Tomm22, Tprg1l,
Tpt1, Tram1, Trappc1, Trim27, Trim28, Tsen34, Tst, Tubb4b, Txn1, Ube2b, Ube2l6, Ubl3, Ugt2b15, Uqcrh, Urah, Urod, Use1, Usp14, Usp3, Usp5, Vdac3, Vkorc1, Vmp1, Vps25, Vtn,
Wdr13, Zfhx4
